PIK3CA knockdown 96h A549
Homo sapiens, Enrichr library L1000 Kinase and GPCR Perturbations

Set type: genes differentially expressed after knockdown, knockout, mutation or overexpression of the named gene
Resource: https://clue.io/

Up-regulated or higher (300):
AANAT ABCC6 ABHD18 ACACA ACOT11 ADAM3A ADGRG3 ADH6 AGAP2 AGR2 AK2 AKAP8L AKIRIN2-AS1 ANGEL1 ANKMY1 ANKRD26 ANP32CP AP4E1 ARFGEF1 ARFGEF2 ARHGEF12 ARHGEF15 ARSD ARSF ASIC3
ASMTL-AS1 ATF5 ATG2A ATXN2 B3GALT4 B3GALT5 B4GALT7 B9D2 BBS9 BFAR BRF2 BTBD18 C13ORF41 CACNA1G CACNB2 CALCRL CASP2 CASS4 CD101 CDK10 CDX4 CEACAM3 CFAP410 CFAP43 CFAP46
CHEK2 CHIA CHRNA10 CIRSR CLSTN3 COPS7A CPN2 CSNK2A2 CT62 CTAGE1 CTPS2 CUEDC2 CUL9 CXCR5 CYB561 DCC DCLK2 DDO DEF6 DENND6B DHX58 DIAPH2-AS1 DIAPH3 DKFZP434C153 DLGAP2
DNAJB14 DOP1A DPY19L1P1 DRC11 DYNC1LI1 ECSIT EFNB1 EIF3M ELK1 ELOVL6 ERC1 ERCC3 EYA3 FAM53C FAM90A1 FBXO22 FKBP14 FKBP4 FKBPL FMO6P FOXD2 FRK FRMD4B FUT2 FUT7
GAB1 GADD45GIP1 GARNL3 GCKR GCNT4 GFM1 GIPR GNPAT GPRASP3 GSTCD H4C8 H6PD HCRTR2 HIF1A HLCS HMGCR HRH4 IFNA5 IFNA7 IFT74 IL22 IQCK ISG20L2 KATNA1 KCNA10
KCNA4 KIAA0509 KIF26B KIF3A KLHL21 KPLCE KREMEN2 KRT35 KRT85 KRTAP5-9 LAMA1 LINC00342 LINC02249 LMF1 LOC100129250 LOC100507619 LOC100508797 LOC646934 LPAL2 LTF MAMLD1 MAN1B1 MAP1LC3B MAP3K13 MAT1A
MBD4 MCM3AP MGC2889 MIEF1 MKS1 MLNR MLYCD MMP25 MRPS12 MRTFA MYOD1 NALF2 NHLH1 NIPSNAP3B NOS1 NPHP4 NPHS2 NPY2R NSUN3 NXF2 ODAD2 OGFOD2 OR1G1 OR2F2 OR2J2
OR7C1 PANK4 PAPPA2 PARP11 PCM1 PDHA1 PEX3 PFKFB2 PHF20L1 PHKA2 PIGB POFUT2 POLR2A POLR3E PPFIA3 PPP4R4 PRKACA PRKAG2 PRKAR1B PRO2012 PRSS22 PSG11 PSMB1 PSORS1C2 PTCH1
PTGS2 PTH PTPN21 PTPRH PVT1 QSER1 QTGAL QTMAN RAB3GAP1 RAD51C RAP1GAP RARB RARS2 RBM41 RBP3 RGS3 RNF121 RPGRIP1L RPL13 RPL14 RPN1 RPS7 S1PR2 SDK2 SEC14L1
SERPINA3 SIGLEC9 SIK2 SIN3B SIRT5 SLC16A8 SLC18A3 SLC19A4P SLC20A2 SLC2A4 SLC6A5 SLF2 SMIM2 SNX13 SNX3 SPAG8 SPATA2L SPICE1 SREK1 SRP19 STAM2 STIMATE STRN SURF1 TAAR2
TANK TAS2R13 TAS2R16 TAS2R8 TBC1D19 TBX21 TCFL5 THNSL1 THRB TIAM2 TK2 TLL1 TLL2 TMPRSS5 TNFRSF14 TNPO2 TPMT TRAPPC10 TRAPPC9 TRIP11 TRMT44 TSPOAP1 TTLL1 TTPA TUBA8
TUBBP5 UBA7 UBC UCP3 USB1 VPS9D1 VWA7 WDR25 WDR5B WDTC1 YJU2B ZFAND3 ZHX3 ZKSCAN5 ZNF211 ZNF274 ZNF343 ZNF355P ZNF41 ZNF506 ZNF507 ZNF550 ZNF710 ZSCAN32 ZXDB

Down-regulated or lower (300):
AAK1, ABCF2, ABRAXAS2, ACAA2, ACAP2, ACTG2, AFF2, AMELY, AMPD1, ANAPC15, AP4S1, APBA1, APOE, APP, AQP7, ARHGAP10, ARID1A, ARMC6, ARNT, ATAD5, ATF2, ATP5MC2, ATP6V0A2, ATXN7L1, AVPR2,
AZGP1P1, BAP1, BDNF, BLTP1, BRCA1, CAMK4, CAPN5, CBLN1, CCDC40, CCDC70, CCDC82, CCDC86, CD28, CD68, CD9, CDC20, CDHR5, CEND1, CFAP70, CFL1, CHAD, CHRNA4, CHRNB2, CKS1B, CMKLR2,
CNGB1, CNGB3, CNOT9, CPNE6, CR1, CRYAA, CRYBB3, CRYBG2, CRYGA, CS, CSRP1, CUBN, CYP4A22, CYP7B1, DDR1-DT, DNAH2, DPH5, DPYSL2, DRG2, DYRK1A, EDA2R, EEF1A1, EFR3B, EGF, EIF5A2,
EPS15, ESPL1, ETV3, EWSR1, EXOG, FGF16, FGF17, FLJ11710, FN3K, FOXM1, FOXN3, FSTL4, FUZ, G6PD, GDF15, GGA3, GJA5, GOSR1, GPR157, GPR4, GRM1, GRWD1, GSTT4, GUCY2D, GULP1,
H1-1, HECW1, HNF4A, HRH3, HS6ST1, HTR5A, HTR6, IL4, INPP5J, KCNA3, KCNC3, KDM4D, KIF2A, KLK15, KPNA2, KRT75, KSR1, LARS2, LATS1, LGALS13, LGALS14, LILRA5, LOC145678, LOC254896, LRRC42,
LRRN2, LZTS1, MAD1L1, MAFB, MAL, MALT1, MAP3K1, MAP7D3, MAPK7, MDFIC, MED13, MED15, MED31, MRPS14, MTCH2, MTHFR, MUC8, MUS81, MYEF2, MYO7B, N4BP2L2-IT2, NAALADL1, NAGA, NCAPH2, NCOR1,
NEUROD4, NFKB1, NME1, NMNAT2, NOC4L, NPAS1, NR2C1, NR2F6, NRF1, NT5C, NUDT7, NUP153, OCLM, OR10C1, OSBP2, P2RX2, PARPBP, PDGFB, PIGQ, PIN1P1, PIWIL2, PKD2L1, PLA2G4A, PLIN2, PLK4,
POLA2, POLDIP2, POLR2L, POLR3K, POU3F4, PPIA, PPP1R2C, PRDM11, PRDM14, PREX2, PRORP, PRPS1L1, PRR14, PSMB5, PSMD2, PSMD9, PYGO1, PYY2, QRICH1, RAB27B, RAD54L, RANBP1, RASAL2, RASSF8, RBBP9,
RBM26, RDH5, REG1CP, REST, RGR, RNF40, RPL23A, RPL27, RPL30, RPL32, RPL39, RPL41, RPL7, RPL7A, RPL9, RPLP0, RPLP1, RPS12, RPS13, RPS15A, RPS18, RPS23, RPS27, RPS29, RPS3A,
RPS4X, RPS6, RPSA, RSPH6A, RUNX2, SAMD4A, SAP130, SARDH, SCN1B, SEC14L4, SEMA3B, SENP3, SETD2, SFTPA2, SGCB, SHPK, SIM1, SLC13A2, SLC22A8, SLCO2A1, SLCO2B1, SLITRK5, SMARCD1, SMYD5, SNRPA,
SNX6, SOS2, SPANXC, SRSF4, SSX5, STAG1, STAMBP, STK11, SUMO2, SURF2, SUZ12, SYNGR4, SYNJ2, SZRD1, TADA2A, TAFAZZIN, TASOR, TCF3, TCP10L3, TES, TFDP3, TGOLN2, THAP11, THOC5, TIAM1,
TLE1, TMEM115, TMSB4Y, TNFAIP1, TOP3A, TRBV10-2, TRIM10, TRIM48, TRIO, TSR2, UBE2C, UBE2NL, UBE3B, UTP20, WASHC4, WDHD1, YJU2, ZC3H7B, ZDHHC17, ZNF197, ZNF335, ZNF528, ZNF639, ZNF771, ZSCAN12
